Organism: Homo sapiens
Source: Enrichr library LINCS L1000 Chem Pert
Set type: genes differentially expressed after treatment with a drug or compound
Resource: https://clue.io/

Up-regulated or higher (99):
- ADH1B (alcohol dehydrogenase 1B (class I), beta polypeptide)
- ANGPTL2 (angiopoietin like 2)
- AOC1 (amine oxidase copper containing 1)
- AQP1 (aquaporin 1 (Colton blood group))
- AQP9 (aquaporin 9)
- ASAP2 (ArfGAP with SH3 domain, ankyrin repeat and PH domain 2)
- BEX4 (brain expressed X-linked 4)
- BSG (basigin (Ok blood group))
- C1orf54 (chromosome 1 open reading frame 54)
- CADM1 (cell adhesion molecule 1)
- CAMP (cathelicidin antimicrobial peptide)
- CAPG (capping actin protein, gelsolin like)
- CEP70 (centrosomal protein 70)
- CFB (complement factor B)
- CHI3L1 (chitinase 3 like 1)
- COL11A1 (collagen type XI alpha 1 chain)
- COL1A2 (collagen type I alpha 2 chain)
- COL2A1 (collagen type II alpha 1 chain)
- COL3A1 (collagen type III alpha 1 chain)
- COL6A1 (collagen type VI alpha 1 chain)
- COL6A2 (collagen type VI alpha 2 chain)
- CPB1 (carboxypeptidase B1)
- CPE (carboxypeptidase E)
- CTSK (cathepsin K)
- CTTN (cortactin)
- CYP2J2 (cytochrome P450 family 2 subfamily J member 2)
- DSP (desmoplakin)
- E2F2 (E2F transcription factor 2)
- ECM1 (extracellular matrix protein 1)
- EGR1 (early growth response 1)
- EIF5A (eukaryotic translation initiation factor 5A)
- ERBB4 (erb-b2 receptor tyrosine kinase 4)
- EXPH5 (exophilin 5)
- FAM8A1 (family with sequence similarity 8 member A1)
- FBLN1 (fibulin 1)
- FOSB (FosB proto-oncogene, AP-1 transcription factor subunit)
- G0S2 (G0/G1 switch 2)
- GAGE3
- GAS6 (growth arrest specific 6)
- GPNMB (glycoprotein nmb)
- GPX1 (glutathione peroxidase 1)
- GPX3 (glutathione peroxidase 3)
- GRN (granulin precursor)
- H1-2 (H1.2 linker histone, cluster member)
- HLA-DQA1 (major histocompatibility complex, class II, DQ alpha 1)
- IFI27 (interferon alpha inducible protein 27)
- IFI6 (interferon alpha inducible protein 6)
- IFIT1 (interferon induced protein with tetratricopeptide repeats 1)
- IFITM1 (interferon induced transmembrane protein 1)
- IFITM2 (interferon induced transmembrane protein 2)
- IFITM3 (interferon induced transmembrane protein 3)
- IL1A (interleukin 1 alpha)
- IRF6 (interferon regulatory factor 6)
- ISG15 (ISG15 ubiquitin like modifier)
- ITM2A (integral membrane protein 2A)
- JAM2 (junctional adhesion molecule 2)
- LAMP3 (lysosome associated membrane protein 3)
- LIMA1 (LIM domain and actin binding 1)
- LOC100272216
- MEF2C (myocyte enhancer factor 2C)
- MEIS1 (Meis homeobox 1)
- MEIS2 (Meis homeobox 2)
- MFAP5 (microfibril associated protein 5)
- MMP9 (matrix metallopeptidase 9)
- MUC16 (mucin 16, cell surface associated)
- MYCL (MYCL proto-oncogene, bHLH transcription factor)
- NR4A2 (nuclear receptor subfamily 4 group A member 2)
- OLR1 (oxidized low density lipoprotein receptor 1)
- PCK1 (phosphoenolpyruvate carboxykinase 1)
- PECAM1 (platelet and endothelial cell adhesion molecule 1)
- PFKM (phosphofructokinase, muscle)
- PPFIA1 (PPFI scaffold protein A1)
- PRKCI (protein kinase C iota)
- PSMB9 (proteasome 20S subunit beta 9)
- PTGS1 (prostaglandin-endoperoxide synthase 1)
- QPRT (quinolinate phosphoribosyltransferase)
- RAB2A (RAB2A, member RAS oncogene family)
- RAMP1 (receptor activity modifying protein 1)
- RBP1 (retinol binding protein 1)
- RGS5 (regulator of G protein signaling 5)
- SERPING1 (serpin family G member 1)
- SLC38A1 (solute carrier family 38 member 1)
- SMYD3 (SET and MYND domain containing 3)
- SPARCL1 (SPARC like 1)
- SPON1 (spondin 1)
- SSR4 (signal sequence receptor subunit 4)
- ST18 (ST18 C2H2C-type zinc finger transcription factor)
- STC1 (stanniocalcin 1)
- STK10 (serine/threonine kinase 10)
- TCF4 (transcription factor 4)
- TIMP3 (TIMP metallopeptidase inhibitor 3)
- TKTL1 (transketolase like 1)
- TMSB15A (thymosin beta 15A)
- TRA2A (transformer 2 alpha homolog)
- TSPAN13 (tetraspanin 13)
- VNN1 (vanin 1)
- XIST (X inactive specific transcript)
- ZFPM2 (zinc finger protein, FOG family member 2)
- ZNF331 (zinc finger protein 331)

Down-regulated or lower (76):
NOP16, PCNA, TYMS, SLC6A14, ADGRG2, TIMM9, MYO10, JMJD6, TLE1, ALDH3A1, DDIT4, PPP3CA, FBL, GPX2, KIF14, CCNB2, LIMCH1, SERPINB3, KRT15, RARRES1, SNRPB, CRK, MELK, EIF5A, ID2,
ESF1, CHORDC1, HMGCS1, USP22, UBE2C, HSPA1A, TXLNA, CEBPZ, HSPA8, CEACAM5, HMOX1, PUF60, IDI1, KRT10, NUP85, CXCL14, NOP56, RAE1, CLTC, CDC20, GRWD1, KRT6B, PWP1, CDC25B, CCNA2,
TSPYL5, SFN, IGFBP4, MARCKS, MTUS1, TBL1X, RNPS1, TOP2A, MRPS12, SLC22A3, TGFBR2, H2AX, AMD1, ATP1B1, HOXC6, CSGALNACT1, DKK1, TM4SF1, SYNCRIP, RRS1, AKR1B10, RPL36AL, DDX39A, NFIB, MARCKSL1,
BAG3

Gene list: LJP009 A549 24H-CGP-60474-1.11
